Tretinoin
Homo sapiens, Enrichr library LINCS L1000 Chem Pert Consensus Sigs

Set type: genes differentially expressed after treatment with a drug or compound
Resource: https://maayanlab.cloud/sigcom-lincs/#/Download

Up-regulated or higher (249):
TNFRSF1A, CXCL1, TRIM16, ZNF586, LYPD1, MS4A4A, CRISPLD2, CXCL8, FAP, MUC4, KRT13, TRIM14, IL1B, TACSTD2, TXNDC9, C2CD2, MDK, WFDC2, GRWD1, IGFBP3, ID1, BHLHE40, SMAGP, PBX1, CEACAM6,
MRTO4, NELL2, AKR1C2, LIMCH1, OLFML3, IGF1, FABP5, EYA2, RFC2, RBP1, SERPINB2, UPP1, RIPK4, CX3CR1, GSR, CSTA, PLAT, PHLDA1, SAMHD1, GLIPR1, DHRS9, S100A9, CCNF, SMAD3, CHST15,
PLAC8, INAVA, PLAU, DHRS3, CCL5, NBL1, ALDH1A3, RCN1, GPR65, LCP1, RAD51, DLGAP5, GCLM, GOLPH3L, AKR1C3, ITGAE, KRT19, LXN, CCL2, ELF4, NOP16, SRPX2, PLIN2, FRZB, PITX1,
FOSL1, PPARG, POLR3K, CXCL6, ARHGEF2, AKR1C1, SOWAHC, SEMA4C, NR2F1, SLPI, HS3ST1, AKAP12, WT1, LGALS3BP, EPHX1, SQSTM1, TFPI2, TDO2, ESR1, MMP7, CDCP1, NOP56, PDGFRL, ARPC1B, CASP7,
NR0B1, PIR, KRT7, FKBP11, MALL, TMPRSS4, MOCOS, TXNRD1, HBB, BHLHE41, SERPINB6, BIRC5, NET1, MLPH, UGDH, DEFB1, ALDH3A1, NR2F6, VCAN, RTP4, RPIA, KIF18B, HNRNPAB, EIF5, TSKU,
ISG20L2, B4GALT5, CD163, NRIP1, NIP7, KEAP1, OAS1, HOXA5, CD300A, FXYD5, LAPTM4B, BLM, KYNU, NXT1, CAPRIN1, EXOSC4, CRABP2, GFPT2, SLC2A5, CYBA, HOXB7, TNFAIP8, PLBD1, TCN1, MGP,
BAMBI, CDC20, RRS1, MMD, SLC29A3, ALDH1A1, RSL1D1, SORL1, PLAUR, STEAP1, NUP62, CFI, FADD, EFHD2, AKR1B1, TKT, GPX2, PTGIS, PRKAR2B, ADORA2B, GEMIN4, CCR1, TBC1D1, MEIS2, TNFAIP3,
SEL1L3, NETO2, SKAP2, HOXB2, HSPA6, PRKCD, ELK3, C1S, GZMA, LGALS9, ACSL5, JCHAIN, SFRP4, CLEC2B, UCHL1, AKR1B10, GALNT12, TGM2, TNFAIP2, SLC25A37, TRIP13, THBD, DDIT4, HES1, RARRES1,
STX1A, HOXA1, PDGFRA, PSCA, LIF, DNAJB1, CLDN7, LAPTM5, RAB5IF, PCTP, IGFBP6, NQO1, CTSS, ANXA10, MRPS12, VAMP8, UBE2C, S100A8, MS4A6A, MYC, PTGES, ELF3, IGFBP4, CBR3, CXCL5,
C1R, MCM3, CDCA4, HMOX1, CCR2, CDC25A, LMO2, SERPINB1, VCAM1, CYP1B1, GPRC5A, CD14, PLAAT4, PGD, ALOX5AP, LCN2, LBR, SFPQ, MCM10, KRT18, SULF1, SPRR3, MAFB, GIMAP4

Down-regulated or lower (242):
ABAT, ABCA12, ABCA2, ACSL3, AGRN, ALDH6A1, ALDOB, ANXA3, APOA1, APOA2, APOC3, APOD, APOLD1, AQP1, ARG1, ARG2, ARHGAP29, ARID5B, ARMCX1, ARMCX3, ARPP19, ASS1, ATF3, ATP1B3, ATP6AP2,
ATP6V1A, AZGP1, BNIP3, BNIP3L, CAP2, CAPN3, CCN3, CCND2, CCNG2, CD55, CDH13, CDKN1A, CDKN1B, CDSN, CERS4, CETN2, CKB, CLIC3, CLIC4, CLIC5, COL17A1, COL18A1, COL1A1, COL1A2, COL21A1,
COL4A2, COL9A2, COL9A3, CRLF1, CRYAB, CTH, CTSV, CXADR, CXCL13, CXCL14, CXCL9, CYBRD1, CYFIP2, CYP51A1, DEGS1, DHCR7, DHX40, DKK3, DLK1, DMD, DNAJB2, DNAJC6, DPP4, DPYSL2, DSC1,
DSC3, DSG1, DSP, EGR1, EGR3, ELL2, ELOVL4, ELOVL5, ENPP2, ESYT1, EZR, FADS1, FADS2, FADS3, FAM8A1, FARP1, FASN, FBLN2, FDPS, FERMT2, FGFR3, FHL1, FILIP1L, FLG, FLRT3,
FOXO4, FYN, GAD1, GADD45B, GAS6, GBE1, GLO1, GLRX, GNAI1, GPC3, GPR37, GREB1, HACD1, HAL, HBP1, HMG20B, HMGCR, HMGCS1, HS3ST3A1, HSPA4L, ID2, IDI1, IFI6, IFT57, IGF1R,
IGFBP5, INHBB, INSIG1, ITGA6, ITM2A, ITPRID2, KDM3A, KIF5B, KLF6, KLK5, KRT1, KRT14, KRT2, KRT23, L1CAM, LANCL1, LCE2B, LGR5, LSS, MAN2A1, MAP1LC3B, MAP3K7CL, MBNL2, MME, MMP3,
MSMO1, MST1, NEBL, NEK7, NEU1, NFIL3, NOTCH1, NRN1, NRTN, NSDHL, OXTR, P2RY14, P4HA1, PBXIP1, PCCA, PCDH9, PCK1, PDZK1, PEG10, PELI1, PER1, PGGHG, PIK3C2A, POSTN, PPP1R16B,
PRKAR1A, PRKCZ, PRODH, PTGER3, PTGS2, PXDC1, RAB40B, RAP2A, RAPGEF2, RCAN1, REEP1, RGL2, RNF43, RORA, RPS6KA2, SARAF, SCD, SCGB1D2, SCGB2A2, SDC2, SECISBP2L, SELENOP, SEMA6A, SERINC1, SERPINA1,
SERPINB7, SGK1, SH3BGRL, SH3BP4, SH3GLB2, SIDT2, SIK1, SLC12A2, SLC1A1, SLC25A4, SLC2A3, SNAP23, SOSTDC1, SPINK4, SPTSSA, SQLE, SSBP2, SWAP70, SYBU, TAP1, TAX1BP1, TCF4, TM7SF2, TMSB15A, TNNC1,
TNNT1, TNS1, TPPP3, TSPAN13, TSPAN8, TUBA1A, TXNIP, VAMP1, WFS1, WIF1, WIPI1, WNK1, WSB1, ZBTB16, ZBTB18, ZDHHC11, ZNF451
